# STAT6 (DataSet_02_57)

Organism: Homo sapiens
Source: KnockTF
Method: differential expression after knockdown or knockout of a transcription factor or cofactor; direction is not given

Most changed genes, in the source's order (500):
LOC100240735 DNAH6 GRIA3 B3GALT5 KCNQ2 STOX2 CHRFAM7A LSP1 SPDEF DPP6 PAQR5 GOLGA6A MOG PHEX B4GALT6 SGCB GRIK3 ATP6V1G2 PCDHGC3 BHLHE41 DPYSL5 ENOX1 SNAP91 PTPN3 AQP7
EFEMP1 FLI1 B3GAT1 SOBP MRO OR11A1 DGKI CTTNBP2 NOS1 TNC ZNF704 PODN KLKP1 CDHR2 INAVA ULK2 KRT78 RNF112 ESR1 DIP2C LAIR1 MYOF SCNN1B SHROOM2 ZNF462
EYS GCNT1 MCF2L DPEP1 TFPI2 EDN2 LAMA2 LMO3 CALCRL ABCA9 LRRC19 TFAP2C PLAAT5 SELENOV PLD5 FHL1 GNLY CCN6 OR4D9 GNAT2 PI15 SLC13A5 LDB2 IGDCC3 MAF
COL16A1 GPX2 PKHD1L1 INPP4B HSPA2 CD6 ALB PLCB4 TDRD10 CCDC68 COL21A1 AP1M2 LPAR6 SLC14A1 KLK15 ARSI ARHGEF10L PCNX2 LZTS1 SYDE1 TMEM132B SLC25A27 HPGDS LOC100130950 GASK1B
OR1D2 LILRB4 NRXN3 AQP2 PSG1 ST3GAL6 TFEC EPB41L4A BEST4 COLEC12 NSG2 ABCG4 CTNNA3 SRL KLRG2 CHRNA3 CAMK2B THAP10 FAM171B CFAP299 RDH8 SCNN1A MUC5B NRCAM PAWR
EPHA1 PROM2 SLC12A3 LRP2 SOX10 KLF12 ZNF835 CGNL1 SLC19A3 SLC36A2 MEGF11 KCNMB2 SORCS2 CNGA1 TMEM40 COL20A1 CHST5 NPAS3 MUC17 ZNF415 FNTB TFF3 INMT EVPL EPB41L3
ATP4A CDH3 TMEM63C TBC1D29P TLL1 RASGRF1 SIDT1 TBX5 LILRB1 MGP WWC1 MARK1 BCL11B CHIT1 SYCP3 NOVA1 LRMDA BDKRB2 SOX11 CADM1 SLC35F1 SLCO6A1 APOA1 CHI3L2 GLOD5
GARIN1B GP2 NRXN1 MYT1L PAPPA2 ADCYAP1 DNAJB13 ZNF486 CD244 ADCY2 BCL11A FIBCD1 EPSTI1 RGS8 EPS8 SORBS2 HKDC1 PPP1R9A SOX7 FAM170B CD34 NOG KRT73 THBS2 PRSS45P
COL25A1 ARHGEF38 FGF8 GSTM5 CSF2 RFPL1 HAL VCAN SERPINF2 KLK5 LGI1 SAG ZP1 ALDH7A1 TGM4 ABCG2 CSMD2 EPHA8 PGM1 SLC4A4 C1orf21 ONECUT1 HOTAIR NPHP1 ZNF470
TAGAP RYR2 ROCK1P1 AOX1 LPP GPR155 RAET1K CACNG7 TG FOXC1 PRDM6 SLC8A3 MMP9 GLI3 OPRM1 PRG4 COL5A1 MYCN PARVG GPR65 PADI1 LIX1 GABRA2 CACNA2D1 PSD3
TGFA TM4SF18 TAFA3 MUC6 TMEM26 CD247 EBF2 PNMA2 SBF1P1 LOC375196 TPD52 ROBO1 CBLN1 DNAJC5G PRR16 FAM151B TTLL10 GPR142 CCDC40 RAX CRIP3 TRPM3 CRX CPN1 FBN2
SLIT2 DBIL5P2 CLEC4A CLIP4 OR10J3 COL4A6 PSG2 HUNK LMCD1 OR6M1 IL20RA ATP8B1 NECAB2 ITGB8 OLFM1 SLC14A2 LGSN RSPH10B B3GNT7 RSPO1 PCDH7 IGSF22 MAB21L2 TNFSF15 CACNB4
GRM7 DKFZp434J0226 CREB3L3 ANK2 TSSK2 A2M PCBP3 WFDC2 SPMAP2 TNFRSF11A ABI3BP WNT9B GRIN2A EIF3IP1 ABCC13 MYBPC3 MRGPRE DTX3 RPRML RBMS1 MYL11 GADD45B KCNQ5 RAPH1 BTBD6
NPM2 MSH4 MAP2 SEZ6L PTGR1 LAMA4 HOOK1 TBX3 CDK15 FOXN4 SLC47A1 CORIN NTRK2 SCHIP1 PTPRK PLA2R1 CDH12 NLRP3 CLDN2 GLB1L3 GDNF RGPD8 LRRC15 SH2D1A ALDH1A3
KRT77 ARID3C CSH2 LOC440700 FBXW10B SALL3 CLEC7A BEST2 PKD2L2 PTK6 TSPAN1 ACTC1 HSF5 LOC100289650 LOC100128398 H4C4 SPAM1 IL13RA2 CDS1 LRRC2 CNTNAP2 GPR19 MBP STYXL2 TRIM31
HLA-G ADRA1D KIF6 OR2AG2 TNFRSF4 APOA5 SLC25A47 ZFP42 ADAM32 LOC339803 TNF CLLU1 PRAP1 BNC2 GNG4 SPMIP6 CNGA4 ME3 MYL7 LENEP GEM GRAMD1B MYOC SLC9A7 CD5L
IGSF9B PMEPA1 MTUS1 FBP2 NTRK3 LRRC4C TUBA3E ENPP6 GSDMA SUSD5 PCSK1 LRRN1 RNF151 GPC6 OLFML1 FOXD4L5 TMEM229A CALY WDR38 AZGP1 FAM180A STARD13 GPM6B FAM9A GJA4
ZNF135 CABLES1 BCL2A1 FRZB BMP7 SEZ6 CCNP NR5A2 SLC46A2 AMOT UACA C1QTNF2 NMNAT2 LEP TMEM151B C10orf67 SFTPA2 ATL1 LOC388942 HSD11B2 NRN1 GPR148 PLAC8 LCN2 FBXO16
PPP4R4 ZNF667 UPK3B ELN PIK3R5 JAG1 PTPRE ISLR2 OSCP1 ZNF750 TFCP2L1 ZNF827 LOC641367 PSTPIP1 CAPNS2 OLAH IL6R HIF3A GBP4 AK7 MAJIN MPPED2 SLC1A3 MMP2 TCL1A
PCDH11X AHR SLC22A2 LOX IGFBP2 GRM4 BARHL1 LRRN4 SACK1C LBP TRPM1 ASXL3 PCDH15 BMP3 CD96 CHST9 GPR61 CD300LG ALOX15 B3GALT2 FBXO40 WDR72 MS4A14 NLRP7 ADAM18
